# BRD-K78126613_-666_MCF7_24.0_h_10.0_um

Organism: Homo sapiens
Source: Harmonizome dataset LINCS L1000 CMAP Signatures of Differentially Expressed Genes for Small Molecules
Set type: small molecule perturbation
Association: gene-small molecule associations by differential expression of gene following small molecule perturbation
Measurement: gene expression by L1000 assay

Increased expression (50):
- RAP1GAP (RAP1 GTPase activating protein)
- TNFRSF21 (TNF receptor superfamily member 21)
- RRP8 (ribosomal RNA processing 8)
- DUSP1 (dual specificity phosphatase 1)
- SCCPDH (saccharopine dehydrogenase (putative))
- CD40 (CD40 molecule)
- TM4SF1 (transmembrane 4 L six family member 1)
- FGG (fibrinogen gamma chain)
- LIMCH1 (LIM and calponin homology domains 1)
- ABCG2 (ATP binding cassette subfamily G member 2 (JR blood group))
- S100A8 (S100 calcium binding protein A8)
- TRIM16 (tripartite motif containing 16)
- ZNF395 (zinc finger protein 395)
- DUSP5 (dual specificity phosphatase 5)
- GPRC5A (G protein-coupled receptor class C group 5 member A)
- KCTD12 (potassium channel tetramerization domain containing 12)
- CASP10 (caspase 10)
- TES (testin LIM domain protein)
- KYNU (kynureninase)
- TSKU (tsukushi, small leucine rich proteoglycan)
- HOPX (HOP homeobox)
- KRT6B (keratin 6B)
- SDC1 (syndecan 1)
- BTG2 (BTG anti-proliferation factor 2)
- TFAP2A (transcription factor AP-2 alpha)
- CAST (calpastatin)
- HMOX1 (heme oxygenase 1)
- FN1 (fibronectin 1)
- OBSL1 (obscurin like cytoskeletal adaptor 1)
- RND3 (Rho family GTPase 3)
- CHST15 (carbohydrate sulfotransferase 15)
- EXT1 (exostosin glycosyltransferase 1)
- DUSP4 (dual specificity phosphatase 4)
- AMIGO2 (adhesion molecule with Ig like domain 2)
- IPO13 (importin 13)
- TIPARP (TCDD inducible poly(ADP-ribose) polymerase)
- ADORA2B (adenosine A2b receptor)
- ALDH1A1 (aldehyde dehydrogenase 1 family member A1)
- MMP7 (matrix metallopeptidase 7)
- 1060P11.3
- VAT1 (vesicle amine transport 1)
- HSPA6 (heat shock protein family A (Hsp70) member 6)
- TXNRD1 (thioredoxin reductase 1)
- TENT4A (terminal nucleotidyltransferase 4A)
- TSPAN8 (tetraspanin 8)
- GAREM1 (GRB2 associated regulator of MAPK1 subtype 1)
- SERPINB2 (serpin family B member 2)
- HSP90AB1 (heat shock protein 90 alpha family class B member 1)
- GADD45A (growth arrest and DNA damage inducible alpha)
- SRGN (serglycin)

Decreased expression (33):
- ADRB2 (adrenoceptor beta 2)
- AGR2 (anterior gradient 2, protein disulphide isomerase family member)
- AKAP7 (A-kinase anchoring protein 7)
- BCL2 (BCL2 apoptosis regulator)
- CADM1 (cell adhesion molecule 1)
- CKS2 (CDC28 protein kinase regulatory subunit 2)
- EPCAM (epithelial cell adhesion molecule)
- ESR1 (estrogen receptor 1)
- EVL (Enah/Vasp-like)
- FDFT1 (farnesyl-diphosphate farnesyltransferase 1)
- GRIA2 (glutamate ionotropic receptor AMPA type subunit 2)
- IGFBP5 (insulin like growth factor binding protein 5)
- IL6ST (interleukin 6 cytokine family signal transducer)
- LOX (lysyl oxidase)
- MUC1 (mucin 1, cell surface associated)
- NAT1 (N-acetyltransferase 1)
- NPY (neuropeptide Y)
- NR1D2 (nuclear receptor subfamily 1 group D member 2)
- PDZK1 (PDZ domain containing 1)
- PIK3R1 (phosphoinositide-3-kinase regulatory subunit 1)
- PTN (pleiotrophin)
- PTP4A2 (protein tyrosine phosphatase 4A2)
- RCAN1 (regulator of calcineurin 1)
- SCD (stearoyl-CoA desaturase)
- SERPINA1 (serpin family A member 1)
- SPDEF (SAM pointed domain containing ETS transcription factor)
- SRPX (sushi repeat containing protein X-linked)
- SRSF6 (serine and arginine rich splicing factor 6)
- TFF1 (trefoil factor 1)
- TFF3 (trefoil factor 3)
- TMEM47 (transmembrane protein 47)
- TNC (tenascin C)
- TTC3 (tetratricopeptide repeat domain 3)
